Organism: Homo sapiens
Source: Harmonizome dataset CM4AI KOLF21J CRISPRi Gene Perturbation Atlas
Set type: gene perturbation
Association: gene-gene perturbation associations by differential expression of gene A following perturbation of gene B
Measurement: gene expression by RNA-seq

Increased expression (235):
FAM153A, PRODH2, TNNI1, HGD, OSGIN1, TBX19, RASSF10, ZNF816, PAX5, PRKAB1, SIGLEC6, ATG9B, PPARGC1A, SLC16A13, TAS2R4, CD7, GRHL3, NECAB2, FGF23, ADAMTS4, SCGN, SLC46A3, IGFL4, HAVCR2, TNC,
SCNN1G, ASPG, RASSF6, PTGS1, PGBD4, HLA-DPA1, TMC3, ETV7, CRYAA, CHRNB4, NMUR1, SPON2, DIO1, MMP26, TBATA, TRIM72, SUSD2, ABCG5, C2orf80, SYNDIG1L, IFI6, SHD, LRRIQ4, HEPHL1, RFX6,
GAD2, PPIAP39, H3-5, JCAD, SPATS1, USP2, AANAT, CCER2, LPIN3, FOXC2, XKRX, ZNF442, CBARP, LOC112694756, TMEM35A, CSP2, C1orf202, LOC124902436, CFAP97D2, SPAAR, FYB2, CFAP73, GLYATL1B, PLPP4, LRATD1,
SPATA2L, CD70, BEST2, DAO, AKR1D1, TSGA10IP, PTPRN, SLC35D3, RBM34, IZUMO4, IZUMO1, SOX21, ATP13A5, CBLN1, NR1I3, ULBP1, SAMD10, SAMD15, C3, TACR2, MC1R, PGF, IAPP, TFEB, OR2A14,
SIM2, OR2A1, C5AR1, JAKMIP1, TBC1D10C, CALHM2, CALHM3, TDRD10, BAIAP2L2, APOC4, ENTPD2, CLEC18C, TEX19, LRRIQ3, TIGD3, ZNF823, NTSR1, CALML6, PLA2G4A, GABRQ, CPZ, DES, NLRC4, ZBP1, ANKRD61,
NRIP2, ZCCHC18, PDZRN4, RASA4, CITED1, HLA-DMB, KCP, SYT5, ADRA2B, RIIAD1, HLA-DQB1, GSDMA, SIDT1, NOTCH4, CISH, ZFP92, ZNF843, CHRNA6, LRP3, ABCB5, CD200R1, GLRB, PRSS33, GPR61, SLC6A20,
SLC36A3, TAS2R43, FGF10, KCNJ12, GCM2, ALDH1A1, OR2H2, TTC36, TGM4, CLEC2L, ZNF619, SLX1A, KIF19, VWC2L, INSL3, LANCL3, PYGM, STARD5, CARD6, PAGE2B, CLCF1, WAS, IL17C, SCN3B, POU3F3,
POTEF, RHBG, RBP4, EYA4, SUOX, NIP7, L3HYPDH, NFIB, TANC1, CLPSL2, CDC42EP1, FSCN1, ABI3, SLC5A10, IL15, PER1, INF2, ANXA2, TENM4, LGMN, DRG2, RBM6, MEDAG, DCAF4L1, SRF,
SEC14L4, BOK, PALS2, APEH, EIF3B, ZNF34, ASNS, CCDC122, PRMT7, ACP2, NRBF2, SLC30A3, GSTM4, STAC3, KCNC3, PRR14, WAPL, RHOG, ZSWIM7, GPN1, SYAP1, HMOX2, DUSP3, HSPA1A, SLC4A5,
HDHD2, CD63, D2HGDH, TZMP1, RAP1GAP2, PLS3, CACUL1, GTSE1, PRDX1, JADE3

Decreased expression (127):
C6orf136, REC8, CPSF7, ALKAL2, ZNF19, PLEKHA2, ETFRF1, EXOC5, DEPDC1B, RASL10B, SDE2, SPATA2, MANEAL, EFNA3, ARSD, IDNK, NOXRED1, TMEM221, HARBI1, ZNF324, RNF32, HGF, GYS2, HYPK, TRIM47,
NOL3, TTC21A, H4C1, PWWP3B, GPAT3, RAB37, CLVS1, SAMD14, SLC12A1, FPGT, PRRG4, FOSL1, SERTAD1, CLDN1, FOXL2, WDR81, DHDH, LACC1, ETFBKMT, ZNF677, COL17A1, CSF1, USP35, LHX8, FOS,
AOAH, SPATA45, BMPER, MRGPRF, UBALD1, EPB41, POC5, CHP1, USP18, RCBTB2, RHBDL3, ABHD16A, SLC25A29, RANBP17, TMEM25, SMIM10L2B, MTHFSD, FOXRED2, IFIT5, LMF1, GPR155, AKT1S1, TMC7, KAT2B, JMJD8,
MTX1, PAXBP1, UNC119B, CHCHD6, ZNF611, LGI2, GIT1, ITIH5, NME6, PON2, CDKL5, C19orf12, GRIP2, DNAL4, HROB, CDRT4, LIPT2, PLBD1, FOXJ2, BPGM, ZNF329, ITGA3, WFIKKN1, RGPD2, AGBL2,
ARHGAP27, EXD2, LCOR, ROMO1, PDE9A, MMUT, MDGA2, LRRC1, ETV1, USP3, KLHDC10, ISOC2, ARFGEF3, RNF213, RSU1, SMG8, MIGA2, URGCP, SORCS3, C6orf62, ARID3A, PCSK6, YTHDC2, GRTP1, DIS3L2,
POGLUT1, RNASEH2A

Gene set: UTP18
UTP18 small subunit (SSU) processome component homolog (yeast).  (NCBI Entrez Gene Database, 51096)
